BRD-K69932463_AZD-8055_HA1E_24_h_3.33_um
Homo sapiens, Harmonizome dataset LINCS L1000 CMAP Signatures of Differentially Expressed Genes for Small Molecules

Set type: small molecule perturbation
Association: gene-small molecule associations by differential expression of gene following small molecule perturbation
Measurement: gene expression by L1000 assay

Increased expression (78):
1060P11.3, ACD, ACTMAP, AMIGO2, ANXA4, ARG1, CALML5, CAMLG, CCNB1IP1, CD44, CDKN1A, CIAO3, CIRBP, CSNK2A2, CTSK, DALRD3, DKK1, DUSP4, EIF2S3, EIF3E, EIF3F, EIF3H, EIF4B, ETHE1, FAR2,
FOXD1, FOXG1, FOXN3, FXR1, GALC, GPX4, GSDMB, H1-0, HAUS4, HEBP1, HOXB7, HSD17B11, HSD17B2, IGBP1, IMPDH2, INSR, IPO7, IRS1, IRS2, KLF2, KRT17, LETMD1, LOC399491, MAFF, NONO,
NOP53, PARP6, PGLS, PHYH, PKD1P1, POSTN, PTPRO, PXMP2, RPL36, S100A7, SET, SLC25A6, SNHG32, SOX4, SQSTM1, ST13, SULF1, SYNE2, TBX2, TCEA2, TGFB1I1, TM4SF4, TPP1, TRAF3IP2, VAT1,
WDR13, ZNF277, ZNF423

Decreased expression (106):
- ABAT (4-aminobutyrate aminotransferase)
- ACAT2 (acetyl-CoA acetyltransferase 2)
- ADGRG1 (adhesion G protein-coupled receptor G1)
- ADI1 (acireductone dioxygenase 1)
- ALDOC (aldolase, fructose-bisphosphate C)
- ARF4 (ARF GTPase 4)
- ARG2 (arginase 2)
- ARHGAP29 (Rho GTPase activating protein 29)
- ASNS (asparagine synthetase (glutamine-hydrolyzing))
- BNIP3 (BCL2 interacting protein 3)
- C1orf116 (chromosome 1 open reading frame 116)
- CALU (calumenin)
- CCL2 (C-C motif chemokine ligand 2)
- CCL20 (C-C motif chemokine ligand 20)
- CCND3 (cyclin D3)
- CD59 (CD59 molecule (CD59 blood group))
- CFB (complement factor B)
- CFH (complement factor H)
- CLU (clusterin)
- CTSC (cathepsin C)
- CYB5A (cytochrome b5 type A)
- CYCS (cytochrome c, somatic)
- CYP51A1 (cytochrome P450 family 51 subfamily A member 1)
- DBI (diazepam binding inhibitor, acyl-CoA binding protein)
- DDIT4 (DNA damage inducible transcript 4)
- DHCR24 (24-dehydrocholesterol reductase)
- DHCR7 (7-dehydrocholesterol reductase)
- EGF (epidermal growth factor)
- ENO1 (enolase 1)
- EPHX1 (epoxide hydrolase 1)
- EPRS1 (glutamyl-prolyl-tRNA synthetase 1)
- FADS2 (fatty acid desaturase 2)
- FAM162A (family with sequence similarity 162 member A)
- FKBP14 (FKBP prolyl isomerase 14)
- FOLR1 (folate receptor alpha)
- GLIPR1 (GLI pathogenesis related 1)
- GPD1L (glycerol-3-phosphate dehydrogenase 1 like)
- GSTM3 (glutathione S-transferase mu 3)
- H2BC12 (H2B clustered histone 12)
- H2BC12L (H2B clustered histone 12 like)
- HAT1 (histone acetyltransferase 1)
- HMGCS1 (3-hydroxy-3-methylglutaryl-CoA synthase 1)
- HSPA5 (heat shock protein family A (Hsp70) member 5)
- HYOU1 (hypoxia up-regulated 1)
- IDI1 (isopentenyl-diphosphate delta isomerase 1)
- IGFBP2 (insulin like growth factor binding protein 2)
- IGFBP4 (insulin like growth factor binding protein 4)
- IGHM (immunoglobulin heavy constant mu)
- IGL (immunoglobulin lambda locus)
- INSIG1 (insulin induced gene 1)
- JCHAIN (joining chain of multimeric IgA and IgM)
- KDELR2 (KDEL endoplasmic reticulum protein retention receptor 2)
- KDELR3 (KDEL endoplasmic reticulum protein retention receptor 3)
- L1CAM (L1 cell adhesion molecule)
- LDLR (low density lipoprotein receptor)
- LGALS3BP (galectin 3 binding protein)
- LRRC59 (leucine rich repeat containing 59)
- MAL (mal, T cell differentiation protein (MAL blood group))
- MALL (mal, T cell differentiation protein like)
- MARS1 (methionyl-tRNA synthetase 1)
- MB (myoglobin)
- ME1 (malic enzyme 1)
- MIR22HG (MIR22 host gene)
- MSMO1 (methylsterol monooxygenase 1)
- MYCBP (MYC binding protein)
- NAT1 (N-acetyltransferase 1)
- NME1 (NME/NM23 nucleoside diphosphate kinase 1)
- ODC1 (ornithine decarboxylase 1)
- P4HA2 (prolyl 4-hydroxylase subunit alpha 2)
- PDIA6 (protein disulfide isomerase family A member 6)
- PEG10 (paternally expressed 10)
- PELI1 (pellino E3 ubiquitin protein ligase 1)
- PGK1 (phosphoglycerate kinase 1)
- PGM1 (phosphoglucomutase 1)
- PHGDH (phosphoglycerate dehydrogenase)
- PHLDA1 (pleckstrin homology like domain family A member 1)
- PHLDA2 (pleckstrin homology like domain family A member 2)
- PITX1 (paired like homeodomain 1)
- PLEKHB1 (pleckstrin homology domain containing B1)
- PON2 (paraoxonase 2)
- PPP1R3C (protein phosphatase 1 regulatory subunit 3C)
- PSAT1 (phosphoserine aminotransferase 1)
- PSMD14 (proteasome 26S subunit, non-ATPase 14)
- PSPH (phosphoserine phosphatase)
- PYCR1 (pyrroline-5-carboxylate reductase 1)
- QPRT (quinolinate phosphoribosyltransferase)
- SCARB1 (scavenger receptor class B member 1)
- SCD (stearoyl-CoA desaturase)
- SELENBP1 (selenium binding protein 1)
- SGCE (sarcoglycan epsilon)
- SLC16A3 (solute carrier family 16 member 3)
- SQLE (squalene epoxidase)
- SRPRB (SRP receptor subunit beta)
- SSR1 (signal sequence receptor subunit 1)
- TCIM (transcriptional and immune response regulator)
- TFB2M (transcription factor B2, mitochondrial)
- TFRC (transferrin receptor)
- TIGAR (TP53 induced glycolysis regulatory phosphatase)
- TIMM17A (translocase of inner mitochondrial membrane 17A)
- TNC (tenascin C)
- TPD52 (tumor protein D52)
- TSLIG3A (tRNA splicing ligase complex subunit 3A)
- TSPAN13 (tetraspanin 13)
- UCHL3 (ubiquitin C-terminal hydrolase L3)
- USP6NL (USP6 N-terminal like)
- VAMP8 (vesicle associated membrane protein 8)
